Gene set: RPS5
Species: Homo sapiens
Database: Harmonizome dataset CM4AI KOLF21J CRISPRi Gene Perturbation Atlas
Description: ribosomal protein S5. Ribosomes, the organelles that catalyze protein synthesis, consist of a small 40S subunit and a large 60S subunit. Together these subunits are composed of 4 RNA species and approximately 80 structurally distinct proteins. This gene encodes a ribosomal protein that is a component of the 40S subunit. The protein belongs to the S7P family of ribosomal proteins. It is located in the cytoplasm. Variable expression of this gene in colorectal cancers compared to adjacent normal tissues has been observed, although no correlation between the level of expression and the severity of the disease has been found. As is typical for genes encoding ribosomal proteins, there are multiple processed pseudogenes of this gene dispersed through the genome. [provided by RefSeq, Jul 2008] (NCBI Entrez Gene Database, 6193)
Set type: gene perturbation
Association: gene-gene perturbation associations by differential expression of gene A following perturbation of gene B
Measurement: gene expression by RNA-seq

Increased expression (323):
H2AC16, SYT11, PRR14, PABPC4L, PRELID3A, CRB3, PACSIN3, ANXA8, TMEM9B, SLC16A6, PPP1R36, NDRG2, BAALC, GRM1, SLC48A1, PCDHGA1, MYO3B, CNR1, DNAJC30, TFAP2E, CXCL17, SERTAD3, TNK1, ANKRD42, A4GALT,
MAGEA4, DHX58, ALOX15, CYTIP, DPYS, SLC16A13, SLC26A4, OR2A7, DNAI1, KRTDAP, CES3, ZNF502, GUCA1A, PLVAP, PIGA, MYOCD, INHBA, ALK, IL11RA, SLC5A4, WDR88, COLEC10, PPP2R5B, ADAMTS15, B3GALT4,
PTGER3, ATF3, NALCN, SH3RF2, GLIS2, PLK3, NECAP1, GPATCH3, ABI3BP, TMEM200C, TBATA, ACOT12, TRPC5OS, RASSF1, BSN, POSTN, RUNDC3A, TRPC3, KPTN, SLC25A45, FREM3, DCDC1, RCSD1, SYCP3, NINJ2,
TNC, CCT7, SNAP25, NPRL2, FBXO6, ZNF234, BMP4, SNX22, CIROZ, ETFBKMT, PIERCE2, MATCAP2, DNAI7, MYL11, GUCY1A1, NAA80, ODAD1, ACP3, SLC7A14, ELFN1, BGN, ROPN1B, GPX4, ODAD4, CATSPERE,
GARIN1B, KIF1C-AS1, RPS21-DT, IFT70A, NPIPA6, MDFIC2, CTXND1, H4C12, H4C14, TMEM238L, CFAP73, TMEM272, CCDC196, H2BC13, CENPVL3, C1orf74, ALX4, TNNC1, C6orf118, FAM186B, OAF, PRRT3, TIFA, CGREF1, INAFM1,
DEPDC7, TMEM236, CKM, FPGT, CLIP3, CYP2F1, PPP1R42, LRRCC1, FOXI2, CDKN2C, ZNF225, ELOVL2, GSG1L, NOMO3, TMPRSS7, EMILIN2, XKR3, CYP39A1, SMTNL2, VSIG1, HSH2D, NOXA1, PINLYP, C5, TRIM69,
MRC1, IFIH1, AMIGO2, CST6, RABGGTA, GRK7, TSLP, KIF9, CRTAC1, NOX1, RNFT1, PCP4, TLL1, TMEM61, SLC47A1, SLC47A2, LCNL1, GABRB1, OPRK1, NGFR, NBPF3, CASS4, TBPL2, LMNB1, YAF2,
GP1BA, PIANP, NACAD, TSNAXIP1, KRTAP5-11, PLAT, RGS11, FAM8A1, CPA6, NPBWR1, B9D2, CISH, CLEC4A, WDR13, IFT46, NOTCH4, ESPNL, TBKBP1, PCSK1, MEPE, ZCCHC24, DENND2D, ZPBP, FTCDNL1, TYMP,
SDR42E2, TMEM37, NDNF, SERP2, LRRN2, SORCS2, IL18, RMDN2, AKR1B15, CHST1, CCKBR, ZNF275, CRYBA4, ZC3H12A, MYO15B, SCD5, CFD, NNMT, COPB2, ADM2, LCA5L, MNX1, PITX2, FGF11, NPAS2,
ACADS, RTN4RL2, EFEMP2, KCNH3, CDC25B, OTOGL, C22orf23, FRMPD1, ADAM20, KCNK10, ANKRD2, SLC5A5, ADAMTS14, ARMCX5, CHRNA10, FAM47E, MYL3, REM2, RPEL1, SPX, C3orf49, RABL3, ZXDB, TSACC, DYRK4,
ARMCX6, GPR78, MST1, ZNF563, PAQR4, ATAD3C, GAD2, SLC7A9, CADM1, TRIM21, MUTYH, KBTBD7, OTUD5, MAP1S, DALRD3, DYNLT3, AKIP1, FAHD1, CCDC169, MESD, MFF, MRPL44, SPRY4, BTBD7, TLK1,
MAGED2, AAMDC, SLC25A32, PLSCR3, SIPA1, NUB1, GNPTG, RCC2, NUSAP1, MOB2, MYL12B, ANKMY1, DACT3, MATN3, AP1G2, LMLN, WDR17, CYB561D1, PGAP3, MAP1A, CAMK2D, PPP1R17, ALDOA, GABRE, RNF128,
NUMB, SSPN, KBTBD6, HERC1, PHB2, CALM2, RNF5, RNF26, PAFAH1B2, LAMA1, MED23, TPX2, ZMYND8, ADAM17, PIGBOS1, SSR3, AARSD1, SPSB4, GTF2H2, RRP12, TMEM218, ZBTB25, CBR4

Decreased expression (163):
B4GALT1, TBL1XR1, SLC2A12, RAB28, CHPF2, RPS6KC1, TNFRSF10D, ZDHHC6, RNF25, STK16, CSTF2T, PKMYT1, AKTIP, GPR156, DRAM1, SMDT1, ATP1A3, IGFBPL1, TNK2, PDE10A, ATP13A2, KANSL1L, RAB27A, CHPF, KLHL9,
FXR2, SH3KBP1, SNORC, POLL, SPDYE1, SNX18, RNPEPL1, PFKFB2, VMA12, SAYSD1, ANGPT1, GEMIN4, MARCHF10, RADIL, CP, UBXN11, NPAS1, MTRFR, COL4A3, ZDHHC1, ASB16, MITF, VAMP5, CCDC194, TDRD5,
TMEM79, ANKRD23, SKIDA1, PARP16, CYB5R1, ROGDI, EIF1AD, DHRS13, PLXNA2, TPRN, ACOT2, TRIM38, MNMIP1, DENND3, CRYBB1, MCAT, IRF2BP1, FJX1, TNFRSF25, SYT17, TMBIM1, FOXRED2, MAPK7, PTDSS1, RASD2,
ABHD12B, AEBP1, ACSL5, MAOB, EPHA2, PLCXD2, STARD10, SCN3B, PYCR3, ECM2, BTBD6, ONECUT2, SLC9A9, CLPP, C8orf58, C1QTNF4, ALX3, TTC23L, GSS, ANTKMT, SRRM4, ANKRD18B, CHRM3, ZBTB4, ZFP1,
ZDHHC13, RGS7BP, MTMR4, GPAT4, TMEM41A, CYP27C1, PTDSS2, CLEC2D, DNAH9, PUS3, ZNF621, TXNL4B, SNX32, EVA1B, FBXO31, PRR36, UBALD2, RFXANK, SEC24C, ZNF48, ZNF562, ABI1, ZNF713, CDO1, ZBED5,
SYNGR2, NUP50, YTHDF1, SSX2IP, ZNF141, HELZ, RGS5, NT5DC2, AGAP1, C15orf61, DUS4L, KNDC1, DDX3X, KCNIP4, FARSA, STAP2, PCGF5, CFAP58, SUSD4, NTMT2, PPP1R26, ZDHHC23, RHBDF1, ARTN, RFX5,
DLL1, LMTK3, SOCS5, CAMKK1, LYRM9, CCNJ, LRRC17, PLBD1, WDR20, RELCH, ETFB, GPC6, SLC16A10
